GSE77108 8 V 2 SAHA HUMAN
Homo sapiens, Enrichr library RummaGEO DrugPerturbations 2025

Study: GSE77108
Set type: genes differentially expressed after treatment with a drug or compound
Resource: https://rummageo.com/

Up-regulated or higher (1450):
AAR2, ABCA2, ABCA7, ABCC3, ABHD4, ABI3BP, ABL2, ABLIM3, ABT1, ACADVL, ACBD3, ACD, ACKR1, ACSL1, ACTA2, ACTN4, ACVR1, ADA, ADAM15, ADAMTS1, ADAMTSL4, ADGRA2, ADGRB2, ADGRF4, ADGRG1,
ADIPOR1, ADIRF, ADM, ADRA1B, ADRA2B, AFF2, AGRN, AHCYL1, AHSA1, AIFM2, AK5, AKAP17A, AKIRIN2, AKR1B1, AKR1B10, ALAS1, ALDH1A2, ALDH1A3, ALKBH5, ALOXE3, AMH, AMOTL1, AMPD1, ANGPT1, ANGPTL4,
ANKRD10, ANKRD13A, ANKRD37, ANO1, ANPEP, ANTXR1, ANTXR2, ANXA1, ANXA10, ANXA3, ANXA5, AOX1, AP5Z1, APLP2, APP, AQP3, AQP7, AQP7B, ARC, ARF4, ARFGAP1, ARFGAP3, ARHGAP20, ARHGAP27, ARHGAP32,
ARL14EPL, ARL4C, ARL4D, ARL5B, ARMCX1, ARRDC3, ARRDC4, ARSH, ASAP1, ASB2, ASGR1, ASGR2, ASNS, ASTL, ATF3, ATF4, ATF7IP2, ATG14, ATOSB, ATP13A3, ATP1B1, ATP1B3, ATP2A2, ATP2A3, ATP6V0B,
ATP6V0C, ATP6V0D1, ATP6V0E1, ATP6V1B2, ATP6V1C1, ATP6V1D, ATP6V1E1, ATP6V1G1, ATP6V1H, AXIN2, AXL, AZIN1, B3GNT4, B4GALNT4, BAG3, BAHD1, BAIAP2, BAMBI, BANP, BASP1, BCAM, BCL10, BCL11B, BCL6, BCL9L,
BEND3, BEX2, BHLHE40, BICDL2, BLOC1S2, BMP7, BNC1, BOD1L1, BRD2, BRF2, BTG1, BTG2, BTG3, BTK, BTLA, BTN3A3, BUD31, C10orf105, C11orf21, C11orf96, C19orf33, C1D, C1orf21, C1orf52, C3orf52,
C4A, C4orf50, C4orf54, C5AR1, C9orf152, CACYBP, CADM3, CALB2, CALR, CALU, CALY, CAMK2N1, CAMK2N2, CANX, CAP1, CAPN2, CARD11, CASP4, CAV1, CBFA2T3, CBLL1, CBLN1, CBX4, CCBE1, CCDC127,
CCDC194, CCDC59, CCDC63, CCDC9, CCDC93, CCIN, CCL17, CCL24, CCL26, CCNK, CCT4, CCT8, CD151, CD300C, CD300LB, CD44, CD59, CD63, CD68, CD82, CD9, CD99, CDH11, CDH13, CDH2,
CDH4, CDK11A, CDK3, CDKN2A, CDKN2AIP, CDKN2B, CDPF1, CDR2, CDYL2, CEACAM20, CEBPA, CEBPB, CENATAC, CETP, CFAP141, CFAP65, CFAP70, CFH, CFP, CHI3L2, CHIC2, CHMP1B, CHORDC1, CHRM1, CHRNA4,
CHRNB1, CHST3, CHTF8, CIART, CIB1, CIRSR, CITED2, CLCF1, CLCN2, CLCN7, CLDN14, CLDN15, CLEC3B, CLIC2, CLIC3, CLINT1, CLMP, CLN6, CLTB, CLU, CNBP, CNEP1R1, CNNM4, CNST, CNTN1,
CNTN3, COL13A1, COL17A1, COL1A1, COL26A1, COL2A1, COL4A1, COL4A5, COL4A6, COL5A1, COL6A1, COL6A2, COL7A1, COL8A1, COLEC11, COPZ1, COPZ2, COQ8A, COTL1, CPA4, CPAMD8, CPEB1, CPEB2, CPEB4, CPLX4,
CPM, CPNE6, CPNE7, CRABP1, CRABP2, CREBBP, CRELD1, CRELD2, CRTAC1, CRX, CRYAB, CRYBA4, CRYL1, CRYM, CSF1, CSF2RB, CSF3, CSRNP1, CSRNP2, CSRP1, CSRP2, CST3, CSTB, CTRB2, CTSA,
CTSD, CTSF, CTSL, CUX2, CWC25, CXCL16, CXCL3, CXCL8, CXCR1, CXXC5, CYLD, CYP2U1, CYP4F11, CYP7A1, DACT1, DAD1, DAG1, DAGLB, DALRD3, DAZAP2, DAZL, DBNDD1, DCAF4L1, DDIT3, DDN,
DDOST, DDX3X, DEDD2, DHRS2, DIO2, DKK3, DKK4, DLL1, DLL4, DLX2, DLX3, DMRT1, DNAJA1, DNAJA2, DNAJA4, DNAJB1, DNAJB11, DNAJB6, DNAJC25, DNAJC3, DNASE1L1, DNHD1, DNTTIP2, DOC2B, DOK5,
DPP7, DPYS, DPYSL4, DQX1, DRAXIN, DSE, DUSP10, DUSP12, DUSP14, DUSP15, DUSP2, DUSP5, DUSP8, DVL2, DYNLL1, DYRK3, E2F6, E2F7, EAF1, ECSCR, EEF1A1, EEF1B2, EEIG1, EFEMP1, EGFR,
EGR1, EIF1, EIF1AD, EIF1B, EIF2AK3, EIF2S2, EIF4A3, EIF4EBP2, EIF5, ELAPOR1, ELF4, ELFN2, EMC9, EMP3, EN2, ENTPD7, ENTREP1, EP300, EPC1, EPHA8, EPS8L1, ERAP2, ERGIC1, ERLN, ERN1,
ERP44, ERRFI1, ESM1, ESRRB, ESX1, ETHE1, ETS2, ETV3, EVA1A, EVPLL, F3, FAF2, FAIM2, FAM107B, FAM149A, FAM177B, FAM229A, FAM53C, FASN, FBLN2, FBN2, FBRS, FBXL14, FBXO10, FBXO30,
FBXO33, FBXO47, FBXW10B, FCAMR, FCGR2A, FCGR2B, FCGR2C, FCGR3B, FCGRT, FDXR, FEM1C, FERMT3, FGF1, FGFRL1, FHL2, FICD, FKBP10, FKBP1A, FKBP4, FLCN, FLNC, FN1, FNDC1, FNDC5, FNDC7,
FNIP1, FOLR3, FOS, FOSB, FOSL1, FOXE1, FRAS1, FRG1, FRS2, FSTL3, FTH1, FTL, FUT3, FZD10, FZD5, GABPB2, GABRE, GABRR2, GADD45A, GADD45B, GADD45G, GAL3ST1, GALNS, GALNT15, GALNT2,
GARS1, GAST, GATA3, GATA5, GCC1, GCGR, GCLM, GCNA, GDF15, GFPT1, GFPT2, GGCX, GGT5, GHITM, GJA8, GJB3, GLIPR2, GLRX, GLTP, GLUL, GMEB1, GMNN, GNA13, GNAL, GNPDA1,
GNPTG, GOLGA6B, GOLGA8B, GORASP2, GPAT3, GPBAR1, GPC6, GPCPD1, GPER1, GPN2, GPR157, GPR4, GPR68, GPRASP1, GREB1, GRN, GRSF1, GRTP1, GSE1, GSN, GSR, GSTO1, GTF2B, GTF2H1, GTF2H5,
GTF3C3, GUCA1B, GUCY2C, GZF1, H3C13, HAND1, HBEGF, HCCS, HCFC1R1, HCN2, HDAC9, HEBP1, HECA, HECW2, HEG1, HERPUD1, HES6, HEY1, HIKESHI, HIPK1, HIVEP2, HKDC1, HLA-G, HLX, HMGA1,
HMGB2, HMGN4, HMOX1, HOMER3, HOPX, HPCAL1, HPS1, HRH2, HRNR, HS6ST3, HSD17B4, HSP90AA1, HSP90AB1, HSP90B1, HSPA1L, HSPA2, HSPA4, HSPA4L, HSPA5, HSPA8, HSPA9, HSPB1, HSPB8, HSPD1, HSPE1,
HSPE1-MOB4, HSPG2, HSPH1, HTRA3, HYAL2, HYOU1, ICAM1, ID2, ID4, IDS, IER5, IFITM10, IFNA5, IFT20, IGF1R, IGF2, IGFBP1, IGFBP3, IGFBP6, IGFBP7, IL11, IL17RA, IL17RE, IL1R1, IL33R,
IL6R, IL7R, INHBA, INPP4B, INSYN2A, INTS12, IQCN, IQSEC3, IRAK2, IRS2, IRX5, ISG20, ISX, ITGA10, ITGA2, ITGA3, ITGA4, ITGA7, ITGB3, ITGB4, ITGB5, ITK, ITM2A, ITM2C, ITPRIP,
JAG1, JDP2, JMJD6, JSRP1, JUN, KBTBD8, KCMF1, KCNF1, KCNJ2, KCNJ4, KCNK9, KCTD10, KDELR2, KDM2A, KDM3A, KDM5C, KDM6A, KDM6B, KDM7A, KDSR, KHDRBS3, KIF1B, KITLG, KLC3, KLF10,
KLF11, KLF4, KLF5, KLF6, KLHL15, KLHL21, KLHL36, KLK6, KRT7, KSR2, LAMA2, LAMA5, LAMB3, LAMP1, LAPTM5, LATS2, LCAT, LCN10, LDLRAD2, LEFTY2, LGALS1, LGALS3, LGALS3BP, LGALS8, LGR5,
LIPG, LITAF, LMNB2, LOC102724023, LOC102724428, LOC112694756, LONP1, LOX, LOXL2, LRIF1, LRP3, LRRC2, LRRC4, LRRC59, LRRC8A, LRRC8E, LSM1, LTBP1, LTBP3, LTO1, LY6K, LYPD1, LYVE1, MAD2L1BP, MAFB,
MAFF, MAFG, MAFK, MANF, MAOA, MAP1LC3B, MAP2K3, MAP3K14, MAP4K5, MAP6, MAPK6, MAPK8, MAPRE1, MAPRE2, MARCHF5, MAST3, MAT1A, MBD6, MBOAT7, MCAM, MCFD2, MCOLN1, MDFIC, MED10, MED12,
MED15, MED26, MEF2D, MEFV, MEGF6, MELTF, MEST, METRNL, MFAP2, MFSD2A, MGAM, MGAM2, MGLL, MGST3, MICB, MIDN, MIMS1, MINPP1, MKNK2, MKRN1, MLF1, MMP10, MMP28, MMRN2, MOGAT2,
MORC4, MORF4L2, MOSPD1, MPC1L, MPP4, MPZL2, MRC2, MRNIP, MROH6, MRPL18, MSANTD3-TMEFF1, MSL3, MSTN, MSX1, MTARC2, MTCH1, MUC12, MUC5AC, MXD1, MXRA7, MYADM, MYCL, MYCT1, MYH3, MYL12A,
MYL6, MYLIP, MYO5B, MYOF, MYOM3, MYRIP, MYT1, NAALAD2, NAB2, NANOS2, NANS, NAPRT, NAV2, NAV3, NBPF14, NBPF19, NBPF26, NCOA3, NCS1, NDEL1, NDN, NDRG1, NDRG4, NDUFA2, NEDD4L,
NFE2L3, NFIL3, NFKBIZ, NFYB, NGFR, NHERF1, NHLH1, NID1, NKAPL, NKRF, NKX2-5, NKX3-1, NKX6-2, NLRP9, NOAZFP, NOCT, NOMO1, NOP56, NOTCH4, NPC1, NPC2, NPPC, NPR1, NPTX2, NR1D1,
NR1D2, NR4A1, NR4A3, NSG1, NT5E, NUCB1, NUDC, NUDT16, NUP58, NUPR1, NXF1, NXT2, OAT, OAZ1, OLFM1, OMD, OPALIN, OR10AC1, OR6B3, OSBP, OSER1, OSGIN1, OSGIN2, OSTC, OTP,
OTUD1, OTUD3, OTUD7B, OXTR, P4HA2, P4HB, PAPOLA, PAPPA2, PAPSS2, PARD6G, PARP12, PCARE, PCDH1, PCDH8, PCF11, PDE10A, PDE1B, PDE1C, PDE2A, PDGFRB, PDHX, PDIA3, PDIA4, PDIA6, PDLIM1,
PDLIM3, PDXK, PEA15, PECAM1, PELI3, PER1, PER3, PERP, PFDN2, PFKFB3, PGBD5, PGF, PGM3, PHLDA2, PHYH, PI16, PIP4P1, PITHD1, PITPNM3, PIWIL4, PKM, PKNOX1, PKP1, PLA2G12B, PLA2G4C,
PLA2R1, PLAT, PLAU, PLAUR, PLCD1, PLD6, PLEKHB2, PLEKHG4, PLIN2, PLK2, PLPP4, PLPPR2, PLRG1, PLVAP, PLXNC1, PMEPA1, PNOC, POLG2, POLR2A, POLR2C, POLR2H, POM121, POM121C, PON2, POSTN,
PPDPF, PPIB, PPID, PPP1R10, PPP1R13L, PPP1R15A, PPP1R18, PPP1R3C, PPP2CA, PPP2CB, PPP3R1, PPP4R3A, PPY, PRDM4, PRELID1, PRELP, PRKCG, PRKD2, PRLR, PRNP, PROK2, PRR18, PRRC1, PRSS23, PRSS3,
PSAT1, PSD4, PSG3, PSG4, PSG7, PSG8, PSMB1, PSMC2, PSMD10, PSMD14, PSMD3, PSMD7, PSPN, PTAFR, PTGDS, PTGER3, PTGES3, PTGFR, PTGR1, PTHLH, PTPN3, PTPRS, PTTG1IP, PURA, PVR,
PXDC1, PXDN, PYGM, PYROXD1, RAB21, RAB2A, RAB30, RAB31, RAB7A, RAC2, RAD23B, RAD54L2, RAD9A, RAI2, RASD1, RASD2, RASL11A, RBBP6, RBM14-RBM4, RBM15, RBM23, RBM24, RBM38, RBP7, RBSN,
RCC1, RCN3, RDH10, RELT, RENBP, RETSAT, REXO2, RFPL2, RGCC, RGS10, RGS2, RHEB, RHOF, RHOU, RHPN2, RIOK2, RIOK3, RIPK2, RIPOR1, RIPPLY1, RLF, RNASE1, RNASE7, RNASEH2A, RNASEK,
RND3, RNF133, RNF150, RNF17, RNF185, RNF19B, RNF44, RNMT, RPL11, RPL14, RPL15, RPL17-C18orf32, RPL21, RPL23, RPL27, RPL30, RPL31, RPL34, RPL35A, RPL37, RPL37A, RPL39, RPL5, RPL6, RPL7,
RPLP0, RPN1, RPS12, RPS13, RPS14, RPS15A, RPS17, RPS18, RPS19, RPS20, RPS24, RPS25, RPS3A, RPS4X, RPS6, RPS7, RPS8, RRAGC, RRAGD, RSKR, RSL24D1, RSRC2, RSRP1, RTL5, RTN4,
RUSC2, RYBP, RYR1, S100A14, S100A6, S1PR3, SACK1G, SALL3, SAMD11, SARAF, SCAF4, SCML1, SCN4A, SCPEP1, SCYL1, SDC4, SDCBP, SEC13, SEC14L2, SEC24A, SEC24D, SEC31A, SEC61G, SEL1L3, SELENOK,
SELENOS, SELENOW, SELPLG, SEMA3F, SENP1, SERP1, SERPINB8, SERPIND1, SERPINE1, SERPINE2, SERPINH1, SERTAD1, SERTAD2, SESN2, SEZ6L, SFT2D2, SFTPA2, SGK1, SH3BGRL3, SH3BP5, SH3BP5L, SH3TC1, SHANK1, SHISA2, SHISAL1,
SIAH2, SIPA1L2, SIRPA, SIX2, SLBP, SLC10A6, SLC16A12, SLC16A14, SLC16A6, SLC17A2, SLC19A2, SLC25A21, SLC25A25, SLC25A33, SLC25A34, SLC26A11, SLC29A1, SLC36A1, SLC38A1, SLC3A2, SLC43A2, SLC44A1, SLC44A2, SLC44A4, SLC6A3,
SLC6A6, SLC6A8, SLC7A5, SLC8A2, SLCO4A1, SLIT3, SLU7, SMAD7, SMCR8, SMG7, SMG8, SMIM29, SMOX, SNAI1, SNAI2, SNAP23, SNAPC1, SNCG, SNED1, SNIP1, SNRPB2, SNX3, SNX8, SNX9, SOD1,
SON, SOST, SOX8, SP2, SPARC, SPATA2, SPDEF, SPEF2, SPHK1, SPINDOC, SPIRE2, SPMIP1, SPNS1, SPOCD1, SPOCK1, SPON2, SPRING1, SPTBN4, SPTY2D1, SPX, SQSTM1, SRC, SRF, SRGN, SRMS,
SRP14, SRP72, SRPX, SRPX2, SRXN1, SSH1, ST13, ST3GAL6, STAB1, STC2, STIP1, STX3, STX6, SUGT1, SULF1, SUMF1, SUMF2, SUPT4H1, SUPT6H, SURF4, SUSD2, SYAP1, SYBU, SYF2, SYNE3,
SYNM, TACC2, TACC3, TADA2B, TAF7, TAFA4, TAGAP, TAX1BP1, TBC1D15, TBC1D3I, TBP, TBPL1, TBX20, TBX3, TCEAL9, TCF15, TCN2, TCP1, TDRP, TECTA, TENM3, TENT5A, TEX46, TFAP2A, TFB2M,
TFE3, TFIP11, THBS2, THBS4, THOC6, THPO, THSD4, TIMP1, TIMP2, TINAGL1, TIPARP, TJP2, TJP3, TKTL1, TLCD2, TLE1, TLE3, TLL2, TLX1, TLX2, TMC8, TMED10, TMED5, TMED7-TICAM2, TMEM129,
TMEM132A, TMEM132E, TMEM151A, TMEM156, TMEM185B, TMEM233, TMEM39A, TMPPE, TMPRSS4, TMPRSS9, TMT1B, TMTC1, TNFAIP2, TNFRSF10B, TNFRSF10D, TNFRSF12A, TNFRSF6B, TNFSF9, TNK1, TNN, TNPO3, TOB1, TPD52L2, TPPP, TPRG1L,
TPRX1, TPSAB1, TPST1, TPST2, TPT1, TRA2B, TRAF4, TRAF6, TRIB1, TRIB3, TRIM26, TRIM4, TRIM43B, TRNP1, TRPM4, TSC22D1, TSC22D3, TSC22D4, TSGA10IP, TSHZ1, TSKU, TSPEAR, TSPYL2, TSSK6, TTC24,
TTC4, TUBB3, TUFT1, TVP23B, TXLNG, TXN2, TXNIP, TXNL1, TXNRD1, TYW3, UAP1L1, UBALD2, UBASH3B, UBB, UBC, UBE2B, UBE2Q1, UBE2QL1, UBL4A, UBR2, UBR4, UBTF, UCHL1, UCN2, UFM1,
UGDH, ULBP1, ULBP2, ULBP3, UNC13A, UNC5B, UPP1, USF2, USP38, UTP25, UTS2R, VASN, VCAN, VCPIP1, VEGFA, VEGFD, VPS11, VPS18, VPS37A, VPS37B, VPS37D, VSTM1, VTI1B, VWA3A, WARS1,
WBP2, WDR37, WDR81, WFIKKN2, WHAMM, WHRN, WNK4, WNT1, WNT2, WNT6, XBP1, XPO1, YBX3, YIPF3, YKT6, YRDC, YTHDC1, YTHDF3, YWHAG, ZAN, ZBED1, ZBED8L, ZBTB2, ZBTB21, ZBTB34,
ZBTB43, ZBTB49, ZC3H12A, ZC3H12C, ZCCHC14, ZFAND2A, ZFAND5, ZFP36, ZFPM1, ZFX, ZFYVE1, ZG16B, ZIC2, ZMIZ1, ZNF101, ZNF185, ZNF23, ZNF274, ZNF275, ZNF350, ZNF384, ZNF385C, ZNF433, ZNF44, ZNF442,
ZNF473, ZNF503, ZNF532, ZNF557, ZNF560, ZNF596, ZNF614, ZNF622, ZNF627, ZNF646, ZNF669, ZNF697, ZNF701, ZNF703, ZNF746, ZNF761, ZNF778, ZNF79, ZNF800, ZNF804A, ZNF823, ZNF841, ZNF844, ZNRF3, ZSCAN25

Down-regulated or lower (1674):
ARAP3, GRK6, PLPP6, MYO1D, EGFL7, METTL17, TYMS, NKTR, TSFM, PXMP4, NDC80, ZNF189, PSMB9, NSF, GRAMD4, TCAIM, RIPK3, PRR11, RALA, PWP2, MMP1, ZFYVE16, ARSJ, ISCA2, DENND3,
PDE3A, PARP11, DNAAF11, SETD6, MRPL57, IFT88, MAGEF1, MAP2K5, FILIP1L, CDK13, CKS1B, PARP1, RIMKLB, RPH3AL, DAB2, UBA5, VPS33A, KIF20A, SMARCA1, OMA1, MLXIP, PCLAF, NUP93, ZMYM3, DCUN1D4,
KIF2A, RBBP7, ABHD18, STMN1, ACP6, NUF2, TRO, EFNA1, ZFP1, YWHAE, TMEM44, CLPB, GBA2, SHPRH, CRTAC1, UPF2, CHAF1A, SNRPA, PAQR8, ECD, MRPS27, BDNF, QRICH1, TSPYL5, AURKB,
EMILIN2, AGL, PRKCSH, SCN8A, CDC42SE2, PTPN18, ZNF280D, NASP, DNAJC9, CIRBP, DNAJA3, PRPS1L1, TCIM, ARL10, LHFPL2, CHD6, PMPCB, REV3L, SPICE1, SSX2IP, TICRR, PRPSAP1, ANP32A, BAZ1A, USP24,
POC1A, SLC5A6, ACTL6A, KIF3B, CTCF, CYTH2, NHSL1, DNAAF10, RASSF4, NOB1, SH3D19, RANBP6, DAPK1, IL15, CCNJL, PCCB, CENPF, AGAP9, ZNF207, OPA3, TMPO, IPO11, IL17RD, SPDL1, MED22,
KDM1B, PIK3C2B, AURKA, FOXK2, ARHGEF28, GRAP, NDUFS1, MICU1, PGPEP1, SCCPDH, CEP164, ZNF875, ATP6V0A1, MCC, GYG1, ERCC6, RMI1, FAM124B, SLC25A12, GRB10, CYBC1, TEX2, PPIL1, STAU2, ARTN,
ACAD9, NGLY1, TRAIP, SLC25A2, HID1, ALDH7A1, SMIM12, AKT2, SETD2, STRADB, ABCB7, IRAK1BP1, MYO10, OIP5, XPNPEP1, DZIP3, CYP27A1, CSTF2T, SPRYD4, RELCH, TELO2, ZBED3, MEIS1, CTNND1, FGD5,
DEPDC5, CAVIN2, BCL9, ANKFY1, SLC2A3, NCOR1, RRS1, CTDSPL, PDS5B, NOP16, TIMM10B, NCAPG2, ENTPD6, FANCD2, S100PBP, GFRA1, FANCG, GIT2, PDGFB, SMARCC1, ACKR4, GRIK5, PPP2R5D, ARHGEF6, RBM26,
VRK2, KLHL9, NBPF1, PCNX1, SMG6, SPIDR, ZDHHC14, PSRC1, CMC2, CDCA7, CDCA8, CYFIP1, CROT, FANCC, CAND1, MBTPS2, FASTKD1, KCTD20, BAZ2B, ARMC6, TFDP2, JAGN1, PIK3R3, PUS10, TGFBR2,
MCM6, BAHCC1, PALMD, SECISBP2, PAPSS1, ARMC8, POC5, NRSN2, SAYSD1, ERV3-1, ATF7, FN3KRP, NIPAL2, ECT2, NNT, MRPL20, MLLT3, CHMP1A, ASB1, TPK1, NF1, ELMO1, GNPTAB, CKAP2L, RMP64,
CENPA, PRTFDC1, SLFN11, SMAP2, CDK10, ARHGEF17, ZSCAN2, SH2D3C, PSMB8, MRPS25, NLN, TTI1, ANAPC1, PBRM1, MRPL35, PTCD3, SMARCAD1, USP3, YY1AP1, SLC25A20, SQLE, CDAN1, ZNF711, GAB3, KCTD2,
DNAAF9, PHTF2, SIN3A, EXOC6, TLR1, SLC9A7, ZNF76, ZBTB26, KDR, SERPINB1, SWSAP1, LRRC27, WDR11, INKA1, CDK6, ARHGAP18, MYO15B, PDE7B, FASTKD4, RNF7, INPP5D, PRIM2, EPB41, BUD13, KYAT3,
ZNF544, TMEM234, CNOT1, SDHA, GOLPH3L, ARHGAP29, KLHL29, DCBLD1, SOS2, PHTF1, EXD2, ITGA6, LRCH3, EMG1, STX17, EIF1AY, ZFY, RACGAP1, MYCBP2, SUOX, DFFA, UBE2D4, STK39, PPP2R2D, TXNRD2,
TRIM44, DCPS, DEPDC1, BTN3A2, CDCA3, DARS2, KRTAP11-1, ZNF776, ZNF286A, NLK, EXOC4, RBFOX2, TRAK1, PGM1, TSPAN17, RFC2, EXOSC9, MRPL41, EID2, HNRNPD, COPG2, FRMD4A, PSKH1, EHMT1, ARMC9,
TPMT, NARS1, CCDC80, URB2, TANC1, TOP2A, LRRC1, XPO7, EFNA5, EPB41L4A, LRRC14, CALCRL, MTHFD1, SLC6A4, FAAP100, KDM3B, DNA2, KLC1, HACD4, CHMP6, HIVEP1, GTSE1, PROS1, PIK3R4, ELF2,
GART, SSRP1, CD34, SPC25, ACLY, ASB9, CYB5B, CD109, PLA2G4A, RELL2, RHOT1, GIMAP6, FNBP1L, HERC2, ARMH3, ADAT2, TARDBP, DCAF7, DHCR24, GNA14, TCF12, DIAPH3, TAB1, ADARB1, SLC38A12,
ATXN10, ZNF215, WDR62, FIGNL1, ZFPM2, GBGT1, MSH2, TBCD, FUT8, SRBD1, CACNB3, GSDMC, MRPL50, CTSC, SRPK1, LDHD, CEP41, FOXO4, HEATR5A, AP2A2, CPSF3, ARL4A, ZHX1, COA1, KAT14,
SDR42E1, YLPM1, PIK3CB, HELLS, ARHGEF11, POLR3B, TRPC4AP, VPS52, NCAPD2, UNC13B, RAB11A, CTPS1, RASSF2, SLC25A4, CCDC171, USP9Y, FABP5, SPOP, HSD17B4, CHIC1, BRCA2, MAGI3, RPL7L1, IGFBP2, TRAPPC12,
ANP32B, SPECC1L, DTNBP1, DOCK9, CASP10, MAP2K6, EFTUD2, EMC2, NUDCD3, CCDC71L, EXTL2, FITM2, DGLUCY, RBM25, ZNF260, MASTL, URB1, ASH2L, STIMATE, RALGAPA2, LUC7L3, EME2, SNPH, PSMD5, HMGB3,
NSD2, FOXC2, TMEM168, HNRNPU, TRAPPC8, ATP5F1B, KLHL8, NCBP3, HEATR5B, LIN9, GRB2, CIP2A, LXN, COG5, DHX32, ZNF518A, MCTP1, ZNF22, CEBPZ, EMILIN1, STRBP, MEMO1, NEU3, EDN1, H6PD,
MSMO1, PSPC1, ASRGL1, MOCOS, MEX3A, DLGAP5, PHF19, TNFSF4, KANK1, CCAR1, TTC28, EPB41L3, SIM1, ZNF827, RPS4Y1, RAD21, ECHDC2, FAABTP, CLEC16A, PNMA1, PGAM5, TK1, MARCKSL1, SFXN1, GJA4,
PRRC2B, YARS2, RNF34, NRGN, TUBB, CHD4, HMGB1, CDKAL1, BAG2, CPTP, FRYL, PTK2, CDS2, GTF2F2, RPRD2, TUBA1A, RFX5, DNAJC18, MMS19, SKA1, IRF2, MAT2A, WDCP, ENOX2, DIS3L,
NXN, CIAPIN1, NDE1, ASH1L, KNTC1, NUDT12, BRD3OS, CRACD, MADD, MAP3K4, B4GALT4, FIRRM, SRGAP2, RUVBL1, ETAA1, CFAP298, MRPL34, PARP2, NSMCE4A, DNMT1, TAF1, TK2, ADGRA3, CFAP97, AKAP13,
METTL4, STIL, TIMMDC1, ATP5F1A, SNX25, ABCE1, TIMM8A, E2F8, C1QTNF6, SUCLA2, PLXNA4, NNMT, MYO1E, GLCE, DNMT3A, CMTR2, SMIM10L1, PDE4B, EXT1, PPP1R12B, CD69, GCNT1, CCL2, LIX1L, RALGPS1,
ABCF3, INTS3, RAD51, DHX57, ODAD2, C6orf47, N4BP1, DTL, UAP1, DIAPH1, CTC1, PBK, SIRAL2, FAM234B, TRMT10C, IVD, ACACA, MECOM, NYNRIN, KIF3A, NLRC5, LSG1, WDR59, PPT2, SLC25A40,
ATAD2, SLC25A29, C18orf54, HDAC2, FOCAD, MDN1, RBM19, ACBD6, TDRKH, LARS2, PGGHG, PRIMPOL, HTR1B, SP140L, GMDS, CHST10, IFT43, KSR1, C1orf35, CHAMP1, KLHL27, NRK, KPNB1, ZNF609, SNX21,
MKI67, INPP5A, ZHX3, HIF1AN, CEP192, NREP, CTBP2, ELOVL1, RGS3, FARSB, SNX1, SCAMP5, RASA3, WDR7, ARID1B, TBCK, BMP6, CCM2, MVK, RUSC1, KANSL3, CASP2, TRPV2, CENPI, INCENP,
PIGU, MARCKS, MTOR, MRPS26, LYRM2, NCAPG, KIF22, ATXN7L3B, NPAT, KIZ, ZNF69, RAB40C, NUDT16L1, COA5, RNPEP, WDR35, ENTPD4, CKAP5, SLC19A1, MTR, RAB33B, NOMO3, TNS3, TIA1, SDHAF2,
GDF7, PIK3CG, CMTR1, SNRPD2, TRIM27, DIMT1, TMUB2, MCCC1, FKBP15, C1orf115, SIMC1, PEX11B, CYRIB, ALPK3, AREL1, BBS2, ALG8, CCL28, ZNG1E, EARS2, ACOT2, MRPL16, TIPE1, POLR3H, SHLD2,
BLTP1, HJURP, ADD3, SLC25A5, H2AC6, ARMCX5, GIMAP8, DYNC1I2, PREB, TM4SF18, GIMAP1, SYS1, ROBO1, RRM1, DPEP3, ERC1, NUP85, GTF3C2, CRLS1, HEATR6, IDH2, CDC7, CCNF, CEP85, HLA-DRB3,
NOVA2, CNOT11, INTS13, APPL1, KIF14, RAI1, RAPGEF6, FAR2, ATG7, SOX7, CCNB1, MEIS2, IBTK, MAVS, WIPF1, NMI, METTL16, FAM171A1, ADAM23, SMG5, RBMS2, GYPC, DKK1, KNL1, YTHDC2,
ARHGEF15, EHD3, ELAC2, LPCAT3, RSPRY1, SRPK2, AP5S1, ZDHHC4, GFOD2, CLSTN3, MRPS16, CYTL1, AKTIP, KIF11, GRWD1, RTL10, MRFAP1L1, ARFGEF1, RSBN1L, RPL9, ZNF33B, IRGQ, VPS13D, DTD2, PIGV,
PPP2R1B, HERC1, TRAPPC4, IARS2, STAU1, CRYBG3, PRICKLE1, COQ9, XPR1, GOLGA8B, PCDH7, RPAIN, DDX46, RARB, L3MBTL2, CNDP2, IFT70B, USP25, CC2D1B, NXPE3, CENPC, SEC14L1, MUS81, PIAS3, MRPL14,
ART4, KIAA1671, TAF9B, CHRAC1, GNB4, CRYZL1, NCOA1, DCAF12L1, BRIP1, CPSF2, TUBGCP5, SNX27, VASH1, AK2, SENP2, GALNT1, C14orf119, PIP4K2B, BZW2, CLUH, THADA, TEAD4, SLC25A37, SASS6, SPTBN1,
ANAPC4, TMEM144, PIF1, CHN1, TMEM268, ZIC4, KLC4, LDAH, SGO2, NFATC4, CCNB2, RRM2, MTUS1, FAM193A, CRYBG1, CTPS2, SPAAR, OSBPL10, MANSC1, TMCO4, GGA3, ST20-MTHFS, LRRC32, SKA2, TAL1,
SACK1D, HDAC6, TNFSF18, MINDY1, HMGCR, ZMYM2, EEF2KMT, RAD51D, EIF2AK4, NOL4L, METAP1, TECPR2, GNPAT, NTPCR, NUP88, MTSS1, NOD1, TOP1, MARCHF9, BARD1, ICA1, NUP155, FGF5, KLF12, AKR1C2,
MYC, SPTSSA, TBC1D16, ZMYND8, IPO9, IWS1, CHEK1, TLR4, INTS8, DIS3L2, HLA-DPA1, PDE12, H1-0, POF1B, CENPE, CEP57, NEK1, GPRIN1, SVIP, LMBR1, CNTRL, CBX1, VILL, NLRX1, GINS2,
CDK1, UACA, AGPAT4, CASP8, UNC119B, PRMT6, MAPK14, TBC1D5, MCM3, RWDD2B, KATNAL1, BRWD3, LSM14B, NDC1, RABEP2, KIF20B, SOAT2, DNMT3B, PPM1G, KATNIP, CNKSR3, COX15, CSE1L, MYH10, TCF19,
TCAF1, GPHN, HNRNPA3, FLRT2, MAP3K5, FBXO5, FANCI, NIF3L1, H2AZ2, ENTPD1, VWA8, KIF18B, PTGR3, MED16, CTTNBP2NL, GIMAP7, SGPL1, FOXM1, ALG9, HLA-A, VIPAS39, CEP89, XRN2, NCAPD3, NUSAP1,
CENPO, AP4M1, BMX, TARBP2, SLF1, TEAD2, PRP4K, TOMM40L, MTFR1L, DYNC2LI1, SRSF2, KIFBP, PIGM, PUM3, NAA15, VCL, PEX19, PHF6, NUP37, TMEM186, RABGAP1L, HMGN3, METTL3, ANKRD50, FAM89A,
TTC23, PCK2, TANK, RRP36, PALS2, SRSF6, MGP, HLTF, LMBR1L, PRC1, NPM1, XPO5, DDX11, TCF7L1, COLEC12, TRIM5, ULK2, SIPA1L1, ACTR5, PHKA2, CARD6, MTERF4, BLMH, USP53, RBM6,
ZNF253, BAK1, USP54, BRCC3, WDR91, TACSTD2, RHPN1, GMPR2, IKBKB, TSPYL1, DACH1, PDCD2, ARGLU1, LEMD2, AFAP1, MAST4, MMAB, PARP4, TMTC2, EEFSEC, ZIC1, MAD1L1, UHRF1, FAM20B, GIMAP2,
AUH, AGTPBP1, TADA2A, RBM5, DDX17, DEPDC1B, NRP2, FYN, RHOBTB1, TCEANC2, YWHAH, MAD2L1, PTBP3, KIF24, VCAM1, CDK2, CLEC14A, MCM4, SETD3, NEIL1, OXSR1, SIRAL1, CASP9, THSD1, RIN3,
PRKD3, TMEM161B, RBM12, CTDSP1, DCP2, TBX18, WDR76, MIPEP, AP3M1, WDFY2, CAMK2D, PCIF1, ALG12, PPP1R16B, BUB1B, TRIB2, TGIF2, PMS1, SPPL2A, KPNA6, PEX2, MYBBP1A, AGO4, TPGS1, TMEM203,
BTN3A3, SMC1A, FBXO42, FUBP1, MSH6, GINS1, ZNF3, FBXL17, RBFA, QTMAN, MRPL17, EID1, DOCK1, DNMBP, RTL6, HPS3, AASS, HNRNPA2B1, PMPCA, ADAM19, LUZP1, NEK2, RBMX, CPT2, ERAL1,
HILPDA, CKAP2, NINL, PRNP, SENP7, KIAA0040, SUPT3H, CCNY, GTF2I, PRORP, IDH1, OXCT1, AGK, SLC25A13, MAZ, PBX2, ACOT1, UBIAD1, MCM5, TUBGCP6, HMGN2, NSUN4, PRR14L, DOP1B, STXBP4,
ZFP90, ATP7B, RNF26, SBF2, WARS2, RIOX2, JRK, ADPRH, PATZ1, SLC26A6, LYL1, MRPL15, ATL1, DHDDS, GTPBP2, GSPT2, HEATR3, UHRF2, ZFP3, PLK1, MXI1, SFXN4, ALPK1, MRI1, IER3,
PACS2, PLEKHJ1, TSPAN14, ZFP62, DONSON, NUP107, VPS26B, PARPBP, RPS6KC1, TRIM66, CDK17, EIF4G3, MB21D2, CUL7, STRADA, NUCKS1, VANGL1, PPT1, KNSTRN, PIK3R2, DOLK, AP1M1, SLC25A11, ZBTB25, ZNF521,
LIMD2, IAH1, ITPA, ERBB2, SOX4, EMCN, DDX59, SMG9, ASPM, BPNT1, SYNGAP1, WDR48, PGM2L1, RPP40, NCDN, APEX2, ATE1, AKAP1, GPBP1L1, KLHDC3, NBAS, FIG4, BCL3, NUBP2, CABIN1,
POLR1A, JPT2, MED14, SVBP, GNL3L, SEPTIN8, LMO2, CC2D2A, GTF3C1, DGCR2, AGPAT3, ELP6, NACAD, EGLN1, DTYMK, PHETA2, CHST15, ZNF346, SEC24C, ZC4H2, CSTF1, XXYLT1, PKP4, PPIL2, AP2B1,
BBX, AAGAB, HNRNPR, RAP1GDS1, VDAC3, WDR41, PPP4R1, CLDN5, DCTPP1, NDUFS2, CPT1C, THOC2, LCORL, GFM1, TSPYL4, AP1S1, SPC24, TATDN2, MRPS7, GEMIN7, PAX9, OSMR, SSBP2, MLLT11, RECQL5,
KIAA0753, SLC35A4, NSD3, DERA, FASTKD2, UBXN7, SUSD1, NIPSNAP3A, MOV10, ASXL1, SHCBP1, KATNA1, PAGR1, SCAPER, S1PR1, ZFYVE9, ZNF775, DDAH1, SELENOH, IRF2BP2, FOSL2, WDR33, ACOX3, VEZT, FAM43A,
SYT12, NEMP2, ALMS1, TARS2, CDC42BPB, CDC25C, TUBA1B, FDFT1, SLC25A15, SF3B3, KPNA2, LRRC28, ALG6, MRPL32, MED11, TYW1, C1GALT1, RAPGEF5, CARD8, BLTP3A, DECR1, HOXB4, POLD3, ATL2, INTS4,
KLHDC2, GABBR1, KLHL18, STK36, FGD4, RUNX1T1, SUSD5, RDX, CGNL1, AFDN, PAIP1, HLA-B, ANKS1A, RHNO1, GMPS, KIFC1, RBBP8, TBC1D1, APEX1, BUB1, NIN, POLA1, CEP83, EFCAB14, SVIL,
PRKCH, SMARCAL1, MID1IP1, ARID4A, MPHOSPH9, CCDC71, WSB1, PBDC1, GTF3A, TRIM69, LRRC70, SYNCRIP, ADAT1, GASK1B, DUSP12, SERBP1, LMNB1, KIF23, EPHA4, FZD4, MRPS9, SERGEF, PUS3, CENPU, TPX2,
ASAH2B, CEP170, PTTG1, ARHGEF7, FADD, GLI4, BCL6B, AGPAT5, EPS15, RASAL2, ARHGEF40, WDR6, PSME3, ADH5, TSG101, CYYR1, GPD2, RPTOR, ZNF587, SNX7, BRCA1, RIC1, DENND1A, TTLL1, CDC5L,
MTIF3, B3GALNT1, ZNF512B, MYCBP, RNF144B, NBR1, VPS13B, LANCL1, NHSL2, CASC3, CLPX, ARHGAP19, HMBOX1, HIBCH, DKC1, TNFSF10, LTA4H, BRAT1, CAMK2G, IQGAP3, KLHL22, CUTC, NUP160, TP53BP1, MLLT1,
DRC11, GULP1, METTL1, FRMD5, LRRC20, TSPAN18, ARF3, HAPLN3, KLHDC4, PICK1, DPH7, PREX2, ABCC10, ZSWIM7, APLN, ZNF559, CDKN2C, PRDX3, FXN, MTREX, ABHD10, CCNA2, LDB2, TRMT1L, DEPP1,
TAOK2, CLTCL1, HMCES, DENND4A, MCM8, PPP3CB, WEE1, INAFM2, KIF4A, GIMAP4, PLSCR1, SLC4A8, KDM5D, ZNF445, ZBTB4, KDM1A, NCAPH, NEMF, PIMREG, SET, THBS1, MBD5, MIS18BP1, SETD9, KIF15,
CBX5, SCLT1, PHLDB2, OGT, LRIG3, RPP25L, DNM1L, ATXN1, RNF214, PPM1H, CDC20, SMAD3, ZSCAN16, LSM2, UTP20, MCCC2, ESPL1, SLC35E2B, DPEP2, PHF21A, SCRN1, KIAA1549L, STK32B, HAUS1, OGDH,
GEMIN5, EVA1C, SOX12, HDDC2, BFAR, GTF3C6, TUT4, ARHGAP35, ST6GAL1, KNOP1, CCDC57, UBTD1, ALDH3A2, MAPRE2, BTBD19, APOL2, CHD1L, ALDH1A1, DOLPP1, PBX1, ZRANB3, NACC2, ZDHHC6, ADA2, MRTFB,
VRK1, NOA1, ZNF608, ZNF117, TIMELESS, PTK7, CEP55, PTPRA, HNRNPA1, SMC6, DDHD2, CNTNAP3, C2orf69, COL1A2, BRD3, TAF11, CHST12, IFT80, KIF2C, MELK, BLCAP, AMN1, TDRD3, FAM168A, NCK1,
MYBL2, TMEM60, HMGCS1, TMEM131L, DCAF12L2, GSTM1, FSBP, CENPW, BIRC5, EZH1, FANCM, HIF1A, EXOC7, ZNF514, SMARCB1, CCDC134, FAM117B, THOC1, UBE2E2, CCDC88A, RBL1, PDHB, CENPB, CCDC144A, HOMEZ,
GBP2, CLASP2, SPG7, MKNK1, ARHGAP9, CEP152, AMACR, EHHADH, SLC40A1, PDE6D, ANAPC7, NELFCD, DDX3Y, USF1, EXOSC2, PDCD11, FBXL5, PRKAR1B, EIF2B4, NSD1, CHURC1-FNTB, BBS4, MARVELD1, ICE2, ARVCF,
ATIC, RNFT1, GXYLT1, PRUNE2, PCMTD2, GCA, UNG, POLR1B, DBF4, TROAP, ERG, ATPAF1, DUS2, UBE2T, POLK, ARMCX2, WDR19, NIPSNAP2, ANGEL1, WDR27, BRD7, EXOG, UTY, TPGS2, RHOB,
BBS10, BLOC1S5, ARL15, RBBP4, FTO, SHROOM4, ETV6, ZWINT, SNRPG, SLC35D2, TANGO6, IFT122, ADSS2, BMP4, COA4, FAM78A, PLEKHG2, SEH1L, CNTLN, ZNF638, TGFB2, PAICS, FOXO1, MCM10, MINDY3,
CDCA2, LPAR6, ZFP91, TTLL4, KIFAP3, USP28, RFWD3, SCARA3, TM4SF1, TCTN3, PGP, GPR173, SORBS2, BBS9, VGLL4, SEMA3A, RTF1, HMMR, XRRA1, CLSPN, MDC1, TTC31, STAT5A, PIGC
